Organism: Homo sapiens
Source: Enrichr library LINCS L1000 Chem Pert
Set type: genes differentially expressed after treatment with a drug or compound
Resource: https://clue.io/

Up-regulated or higher (146):
ASIC2, APOO, ADCYAP1, GYS1, ATXN10, CENPS, GLP2R, CTDP1, PTGES, BATF, VWA7, CALM1, KLHL21, FAIM, FBXL6, CD3E, AKR1C2, BIRC2, SNHG20, NKAPD1, ZPBP, GGA2, RAD51C, CALHM2, DNMT3L,
CCL17, AHNAK, CDKN2D, ASRGL1, ADAP1, CPS1, CNPY2, KIF2C, CTBP2, STIMATE, CD40, CDHR1, COL1A1, CLCN7, C5, ZC3H7B, CTRB2, EPOR, NOSIP, RENBP, CDH3, CACYBP, DTWD1, CPD, CYP2R1,
CCL18, COPZ2, F11R, NOTCH1, DCAF11, CHMP1B, FLJ42627, PLS1, PRCP, CEP72, GTF2H3, BTD, ACTG1, GABRB3, CEP83, CRY2, CCDC81, CBFA2T2, CLEC4A, DNAI2, CLN5, PECR, EDN2, FAAP100, NAXD,
MAIP1, AP3D1, DPT, CTTN, CILP, PKP3, CHRNA9, PSMB8, APC2, KIF5C, CCDC106, PAX4, GNAI3, ADAM18, SNCA, PLCE1, CEP76, ANKMY1, INTS3, ATP2B1, ARHGAP28, HNRNPAB, DSG2, LOXL1, NFATC3,
ASMTL, SUB1, CDC14A, AK2, CPS1-IT1, FOXRED2, PPIL2, CTDSP1, PPARG, ARHGAP22, ABCA4, RAP1GAP, AKR1B1, CA12, GRN, PSMD9, CASP6, EIF3M, APOE, CDC42EP1, ARHGAP19, HNRNPL, DBH, ACVR1, CCDC144A,
NFKBIA, ASCL3, APEH, BAP1, ADCY2, C11orf71, ATP11B, HTR5A, ADH5, NALF2, DHRS12, HEMK1, AKT1, ERLIN1, JPT2, CPA2, ATXN7L1, UBQLN2, ACVRL1, DLGAP4, MPIG6B

Down-regulated or lower (36):
- P4HA2 (prolyl 4-hydroxylase subunit alpha 2)
- CCNK (cyclin K)
- BMAL1 (basic helix-loop-helix ARNT like 1)
- ABHD2 (abhydrolase domain containing 2, acylglycerol lipase)
- CD86 (CD86 molecule)
- ATP2B2 (ATPase plasma membrane Ca2+ transporting 2)
- HMGCR (3-hydroxy-3-methylglutaryl-CoA reductase)
- EID1 (EP300 interacting inhibitor of differentiation 1)
- GP1BA (glycoprotein Ib platelet subunit alpha)
- CABIN1 (calcineurin binding protein 1)
- NPM1 (nucleophosmin 1)
- ODR4 (odr-4 GPCR localization factor homolog)
- LPGAT1 (lysophosphatidylglycerol acyltransferase 1)
- GFI1B (growth factor independent 1B transcriptional repressor)
- OXCT1 (3-oxoacid CoA-transferase 1)
- BMP1 (bone morphogenetic protein 1)
- ZNF83 (zinc finger protein 83)
- ZNF821 (zinc finger protein 821)
- COPS8 (COP9 signalosome subunit 8)
- GRAMD4 (GRAM domain containing 4)
- DPP6 (dipeptidyl peptidase like 6)
- ATG2B (autophagy related 2B)
- ARSJ (arylsulfatase family member J)
- GFRA2 (GDNF family receptor alpha 2)
- GABRQ (gamma-aminobutyric acid type A receptor subunit theta)
- FLNB (filamin B)
- GNAL (G protein subunit alpha L)
- PHC1 (polyhomeotic homolog 1)
- CPSF4 (cleavage and polyadenylation specific factor 4)
- PYY (peptide YY)
- NRAS (NRAS proto-oncogene, GTPase)
- ZNF862 (zinc finger protein 862)
- CCNC (cyclin C)
- ZMYM2 (zinc finger MYM-type containing 2)
- COPS7B (COP9 signalosome subunit 7B)
- PAICS (phosphoribosylaminoimidazole carboxylase and phosphoribosylaminoimidazolesuccinocarboxamide synthase)

Set: CPC009 PC3 24H-BRD-K14788918-10.0
